Set: MW-STK33-100
Species: Homo sapiens
Database: Enrichr library LINCS L1000 Chem Pert Consensus Sigs
Set type: genes differentially expressed after treatment with a drug or compound
Resource: https://maayanlab.cloud/sigcom-lincs/#/Download

Up-regulated or higher (248):
ABCC4 ACADM ACTR2 ADH1C AGAP1 AHNAK2 AHSA1 AKAP11 ARID5B ARMC1 ASAH1 ASPH ATP6V1D ATP6V1H AZIN1 BPHL BTG3 C1QBP CA2 CALM3 CANX CAPN2 CAPN7 CASP1 CAST
CBX1 CCDC47 CD9 CDK2 CEACAM7 CEP57 CFTR CHL1 CHN1 CHORDC1 CIAO3 CLCA1 CLDND1 CLNS1A CMPK1 CNN3 COL11A1 COL15A1 COL5A1 COL5A2 COL7A1 COMP CP CRKL CRYL1
CXCL10 CYCS DAZAP2 DCTN6 DDX3X DDX60 DLD DMD DNAJA1 DNAJA2 DNAJB1 DVL3 EBNA1BP2 EGR3 EIF3E EMC2 EMP1 ENO2 EPHB2 ERAP1 ESRP1 FABP1 FAM120A FGFR3 FHOD3
G3BP1 GALNT10 GBP1 GGH GJA1 GLUL GMNN GNL3 GOLIM4 GPI GPNMB GPRC5A GRAMD2B GRB7 GREM1 GUCY1A1 HIGD1A HPRT1 HSD11B2 HSP90AA1 HSPA4 HSPH1 IDH3A IFI6 INTS8
IPO13 IPO7 KRT14 KRT17 KRT6A KTN1 LDHB LEF1 LGR5 LOXL2 LRIG1 LRP4 LRRC15 LTBP2 LYPLA1 MAFB MAGEA3 MAGEA6 MAL MAPK1 MATR3 MBNL1 MBP MCM4 ME2
MECOM MERTK MET MKNK1 MMP13 MPZL2 MRPL15 MYC MYO1D NACC2 NAT1 NAV2 NCK2 NCOA2 NDUFA5 NMI NNT NOP16 NOX1 NRIP1 NT5E OPA1 OXA1L OXCT1 OXR1
PCK1 PCLAF PDCD10 PIK3CA PIP5K1B PKM PNN POLR1C POLR2K POSTN PPA1 PPP6C PRAME PREPL PSD3 PSMG1 PTDSS1 PTPN3 PTPRF RAI14 RALB RCAN2 RCN2 RGCC RIDA
RIPK4 RPIA RRP1B RRS1 S100A14 S100A2 S100A7 S100A9 SATB2 SCUBE2 SEMA3C SERP1 SERPINI1 SIK1 SLBP SLC25A32 SLC26A2 SLC2A1 SLC38A4 SLC39A14 SMC1A SMC3 SPAG1 SPINK1 SPRR1B
STAP2 STAT1 STXBP6 SUCLA2 SULF1 SYBU TCEA1 TDO2 THBS1 THY1 TKTL1 TM2D3 TNC TNS3 TOP2A TOX TOX3 TPST2 TRAM1 TRIM22 TSEN2 TTC3 TVP23B TWF1 TWIST1
UBA2 UBE2A UBE2L6 UBE3C UGT2B17 UNC119B UQCRB UQCRC2 USP22 USP25 UXS1 VDR WDR3 WIPF1 XPO7 YRDC YWHAZ ZBTB18 ZFAND1 ZG16 ZIC1 ZNF146 ZNF395

Down-regulated or lower (246):
ABCA8, ACP2, ACTA1, ACTC1, ADGRG2, AKAP12, ALAS2, ALCAM, ALOX15B, ANXA10, ANXA3, ANXA6, APOC1, APOD, ARL4A, ASL, ASNS, ATP9A, ATRAID, AZGP1, BCHE, BEX1, BEX3, BLVRB, BSCL2,
BTBD3, C7, CAPG, CASP10, CCN2, CD38, CD8A, CDC25B, CDC42, CDK6, CDKN1A, CFD, CHAC1, CHRDL1, CIB2, CLDN18, CLGN, CLIC1, CLU, COBL, CPVL, CRABP1, CST1, CST3, CTSD,
CTSE, CXCL5, CXCL6, CXCR4, CYB5R1, CYBA, CYP3A5, DAPK1, DDIT4, DHCR24, DHRS2, DLC1, DLK1, DUSP4, EEF1A2, EIF1AY, EIF5A, ELOB, ENG, ERP29, ETS1, EXT1, FABP4, FABP5, FABP7,
FBP1, FBXO21, FGF13, FIS1, FKBP1B, FLRT3, FOXO3, FRZB, FSD1, FST, FUT8, FXYD6, FZD2, G0S2, G6PD, GABRP, GAL, GALC, GALNT6, GREB1, GSTA4, GSTM3, GUSB, HBB, HBD,
HERPUD1, HOMER1, HOXC6, HSD11B1, HSPB8, IGF2BP3, INHBE, IRX5, KAZN, KCNJ16, KDM5D, KIAA0319L, KLF6, KLHL41, KRT18, KRT7, LAMP5, LDOC1, LGALS1, LGMN, LMCD1, LTA4H, LTF, LXN, MAGED1,
MAGED2, MAP2K2, MARCO, MCUB, MEIS2, MGP, MLPH, MRPL23, MS4A3, MUC5AC, MYBPC1, MYL1, MYL6B, NCAM1, NEFH, NELL2, NES, NFKBIA, NKG7, NLGN4X, NNAT, NNMT, NOTCH2NLA, NTS, P3H2,
PAFAH1B1, PAN2, PAPSS2, PBX1, PDLIM5, PDZK1IP1, PEG3, PGC, PHACTR4, PIH1D1, PLAAT1, PLAC8, PLIN2, PLK2, PLXND1, PMP22, PON3, POR, POU2AF1, PPP1R17, PPP2R3B, PROCR, PROM1, PSRC1, PTPN6,
PXDN, QSOX1, RAB3B, RABAC1, RASIP1, RBP1, RBP4, REEP1, REX1BD, RGS4, RHOB, RHOF, RND3, RPS6KA2, RRBP1, RTN2, RUFY3, S100P, SCGB2A2, SEC31B, SERPING1, SFRP1, SIDT2, SLC7A11, SLC7A7,
SLPI, SOX11, SPINT2, SRPX, ST6GALNAC5, SYT1, TACSTD2, TAGLN, TARP, TBL1X, TCEA2, TCF4, TENT5C, TESC, TFDP2, TFF1, TFF2, TFPI, TIMP1, TM4SF1, TM4SF4, TMEM131L, TMEM158, TMSB15A, TNNC2,
TNNI2, TNNT1, TSPAN13, TTN, TUBA1A, TUBB2A, TWF2, UBR4, UCHL1, UGT2B28, USP13, VAMP8, VASH1, VNN1, VPS28, YWHAB, ZBTB20, ZMYND8, ZNF652, ZNF721, ZSCAN18
